# SCH 58261

Organism: Homo sapiens
Source: Harmonizome dataset DeepCoverMOA Drug Mechanisms of Action
Set type: drug perturbation
Association: gene-small molecule associations by differential expression of gene following small molecule perturbation
Measurement: protein expression by mass spectrometry

High expression (99):
PPP1R26 FGA DNAH14 AAMDC DNAH2 NPHP3 EPB41L1 CSRNP1 PTPN21 ATP8B3 NR1D2 FBRSL1 SYN2 KMT2B DNAL4 GREB1 LRRC58 ALPK3 ANKRD20A4P MYH6 DOCK11 AZGP1 DROSHA TXNL4B SGSH
LENG9 CCDC112 GALNT5 ZSCAN32 FDFT1 USH2A CCNG1 SH3RF2 PAQR7 JUN TTLL4 FBXO46 AHR FN1 ANAPC16 TEX15 OGG1 ISCA2 PRKRIP1 MTUS2 SP140 DEPDC5 YAE1 DUSP7 DMD
IER5L ENO1 UBIAD1 C1orf122 PLAAT3 KLHL21 ZNF594 SMARCC2 SAXO6 CCDC82 ARHGEF35 SMAP1 NIN SLC35A3 CMC1 UBAP1 SCMH1 ZNF124 CLIC6 ARHGAP23 PTMS FBXL20 KIF27 FGFR1 TSPAN3
P3H2 RBM20 B4GALNT1 C1orf226 TACC3 STK17A MRFAP1 SON MXRA7 C19orf47 ZNF776 ARFIP1 RCAN3 CHCHD4 SUPT7L LPIN1 IRGQ MED30 CLASP2 HOXB9 IGFBP6 NF1 FAM177A1 FAAP24

Low expression (99):
CYP1A1, CMTM4, MYO3A, LRP11, ADCY9, FAR2, HYCC2, ZXDB, FADS1, SNX25, ADGRF1, GTF2IRD1, GRHL1, EIF2B4, TM2D3, MMP14, TIMM8A, GSTM4, H2AC18, HMGCR, RNF13, AKAP6, CERCAM, ALDH1A3, GLI2,
HROB, HIVEP1, B4GALT2, FGFR2, SETD5, TBC1D32, PHYH, BMAL1, ELL3, C6orf62, ARHGAP28, ZSCAN25, METAP2, ABHD3, UGCG, MPND, SERINC5, SHFL, COL14A1, CABLES1, SCAND3, ZFP64, MROH6, USP46, SF1,
CYB5D2, OPHN1, IGFBP3, CCN3, UNC13D, IRF3, CRIM1, TTC33, TRAPPC2, PDCD4, ZBTB8A, SIGIRR, UBE2W, LMF1, TMEM135, SVIP, CREB3L2, ULK1, SHC4, FAS, UBE2E2, ZNF227, SYTL3, FABP6, RMI2,
CR2, ZFHX4, MCFD2, ZNF526, ETV6, MSH5, TNFRSF12A, NEIL1, CD58, TIMM17B, VMA21, PKHD1L1, ARHGAP22, HAS3, PRAG1, DYNC2I1, FBXL8, ATMIN, ALYREF, C1orf50, GDE1, DBI, FAM53B, GATA2

Link: https://pubchem.ncbi.nlm.nih.gov/compound/176408
